Organism: Homo sapiens
Source: BioGRID ORCS
Library: Human CRISPR Library v.1.1 (CRISPRn, knockout, Cas9)
Format: Pool, negative selection
Genes scored: 17995
Analysis: BAGEL
Hit criterion: Score.1 (Bayes Factor) > 0.0
Study: Behan FM (2019), PMID 30971826

Hits (1594):
RPL24, PLGLB2, BIRC6, TERF1, PRELID1, CDT1, TBC1D3F, IARS1, RPS4X, ATP6V0D1, SNW1, MED20, EIF3CL, ERCC3, NAA50, LSM7, COPS2, CENPK, RPL21, TSLIG1, VCP, HNRNPK, UBR4, PRPF31, EIF3B,
EIF2B2, DDX56, RPL7, ECD, MAK16, SUPT5H, RPL17, INTS9, CDC23, INTS11, TRAPPC8, PHB2, HMGCS1, CPSF3, SPC25, NOP58, EIF1AX, TRIM37, CSNK1A1, COPB1, RPL38, RPL8, ELL, CDC16, GTF2B,
RPL11, PSMA6, SPDL1, YARS1, POLR3H, POLR2G, SRSF7, RTF2, NUTF2, DHFR, CLP1, ARL2, AURKB, CENPC, EFTUD2, SRSF3, XAB2, RPL23, POLR1F, RPS16, TPX2, SNRPD1, SFPQ, PSMC3, CDC37,
RPA1, RPS21, SF1, WDR33, UBL5, UBA52, TYMS, TUBA1B, TOP2A, THOC2, SRP54, SPC24, SNRPG, SNRPF, SNRPE, SNRPD3, SNRPA1, SF3B5, SF3B3, SF3B6, SF3A3, SEC61A1, SARS1, SACM1L, RUVBL2,
RRM1, RPSA, RPS8, RPS7, RPS29, RPS28, RPS23, RPS19, RPS18, RPS15A, RPS15, RPS14, RPS12, RPS11, RPL5, RPL37A, RPL34, RPL32, RPL31, RPL30, RPL3, RPL18A, RPL15, RPL13, RPA3,
RGPD6, RCC1, RANGAP1, RAN, PUF60, PSMD6, PSMA3, PRPF38A, PRPF19, PPWD1, POLR3B, POLR2K, POLR2B, POLR2A, POLD1, PLK1, PKMYT1, PHF5A, PHB1, ORC6, SNU13, NARS1, MED6, MED4, MED11,
MAD2L1, LSM3, LSM2, KIF23, KIF11, IMP3, H2BC7, H2BC3, FAM86B1, ERH, EEF2, EEF1A1, DTL, DHDDS, CTDP1, CSE1L, COPS5, COPB2, CKAP5, CDK1, CDC27, BIRC5, BCL2L2-PABPN1, BANF1, ANKLE2,
ANAPC10, ACTR10, ABCE1, SRSF2, LRR1, FAU, RPS3, POLR2C, CCNK, NPIPA5, GPN2, THOC3, CDK11A, DNM2, NSF, POLR2F, MCM3AP, MED22, NCBP2, GTPBP4, ANAPC1, RPS20, RPL26, CCT8, ATP6V0C,
CENPM, SMU1, MYC, PAFAH1B1, MAT2A, WDR1, RPL27A, NUP133, MCM7, EIF3D, CDC7, VARS1, NEDD1, LONP1, NUP205, UPF2, ATP6V1A, UXT, ESPL1, SRSF11, SYMPK, PSMA2, PPIL2, TICRR, RBMX,
CIAO3, SRP19, DHX37, HSPA9, XRCC6, PSMC4, PSMD11, AAMP, MFAP1, NAA38, RPL6, PPAN, WEE1, SIN3A, POP5, RPL36A, LSM5, U2AF2, PSMD12, TRAPPC3, USP39, FARSB, PSMB2, EIF4A3, DAD1,
LSM4, VPS25, RPL23A, EIF4E, ALG1L1P, UBE2I, NAT10, COPS6, NOP56, PCID2, NUP93, NCBP1, PSMD3, GMPPB, PCNA, CHEK1, CARS1, EDF1, RPL19, NIFK, PPP1R8, COPG1, DTYMK, PRC1, RSL1D1,
MDN1, PDPK1, NAA15, EIF6, SF3B4, RACK1, ALG1, RRN3, AARS1, MAGOH, IPO13, TUBGCP4, RPL36, GGTLC2, COPS8, CAPZB, MCM5, VIRMA, POLR3A, MED30, EIF3G, WDR43, MEPCE, CDC5L, SSU72,
USP5, EPRS1, CENPE, NSL1, ALYREF, DHX8, U2AF1, EIF3F, PRELID3B, GINS1, DCTN6, SPCS3, PPP2CA, NCAPG, RPA2, PFDN6, ATP6V1B2, ARIH1, MIS12, EIF2B3, SNUPN, DHX15, PSMB3, EIF3A, EIF1,
SNRPB2, NUBP1, KCMF1, NOP16, LCE1E, HAUS1, GSPT1, DDB1, NDUFC2-KCTD14, USP37, HAUS3, RGPD2, RPS27A, HNRNPH1, PSMB6, ISCU, DDOST, KIN, RFC3, QARS1, PHAX, SRBD1, TANGO6, CDC20, GTF2E1,
DYNLRB1, RBM14, GNL3, VPS28, ZPR1, SF3B2, CCND1, MED18, SEC13, CRNKL1, SRSF1, TSG101, NUP155, DONSON, NRDE2, USPL1, GPN1, ALG11, RSL24D1, GPKOW, HEATR1, GINS2, SKA1, RRM2, ELOB,
POLE, MARS1, TRMT112, XRCC5, SNRPB, DDX39B, AQR, IGBP1, TCP1, INCENP, SMG6, UFD1, TBL3, CENPW, CLSPN, RPS5, NUF2, ABCB7, PSMB5, ZNHIT2, PSMB4, UPF1, SAP30BP, RBM17, ATR,
SRRM1, POLR2H, RBX1, POLR1B, UTP15, RPL10A, POLR2E, MED28, POLR1C, EXOSC6, DUT, PSMB7, CCNA2, RRP9, NKAP, PYROXD1, RFC5, POLR2D, DARS1, NPAT, SMC1A, GTF2A2, DDX21, CDC45, PSMA5,
MCM2, HAUS5, EIF2B4, KANSL2, DYNC1I2, PDCD7, PRPF38B, TTC27, LUC7L3, MPHOSPH10, PSMA7, RPLP2, NUP160, CCNL1, RPL14, PSMA1, HNRNPL, GTF2E2, POLR3K, COPZ1, DCTN3, SUPT16H, CDC123, BUD23, PRIM1,
DYNC1H1, SNRNP25, WDR12, DDX47, KRR1, NUP85, RAD17, GAK, PCYT1A, EIF2S3, CPSF2, PRPF8, TUBA1C, RUVBL1, TIMM13, SYF2, CSNK2B, RNF113A, POLR2I, PAK1IP1, OPA1, SKP1, RPLP1, CCT6A, GEMIN5,
ERBB3, WDR77, PSMC6, LARS1, SART3, CPSF6, PWP2, WDR82, MAD2L1BP, RPL13A, SNRNP200, CHMP2A, EXOSC9, DDX20, UBA6, HAUS4, DBR1, EIF4G2, SDE2, NUDT21, ANAPC2, GINS4, PMPCB, YJU2, NUP88,
NRBP1, OGT, BRF2, COPA, RPL18, RFC4, WDR75, PSMG4, SF3A2, NAPA, TUBGCP2, TOPBP1, MTBP, MTOR, ANAPC4, TUT1, EIF3I, EXOSC3, SNRPD2, BUD31, ATP2A2, PSMB1, FARSA, URI1, TXNL4A,
SF3A1, RPS9, PPP2R1A, CCT2, DDX10, H2AC17, UTP20, ICE1, UBE2C, RPS24, RPL27, PSMD14, RPAP1, TINF2, TPR, CHMP6, SON, RHEB, HAUS7, TFIP11, CENPN, SS18L2, GARS1, RBBP6, RRS1,
PRPF4, COXFA4, ZNF407, DBF4, POLR2L, EXOSC4, KARS1, NVL, ERCC2, DDX49, YJU2B, POLA1, CHAF1B, RPL4, LYRM4, TUBGCP6, PAM16, HAUS6, ARCN1, EIF2B5, PDCD11, INTS2, CSTF3, H2BC15, MT1E,
PDRG1, MED31, HJURP, SUPT6H, POLA2, RACGAP1, CTR9, SMC4, DNAJA3, HSPE1, TNPO3, TIMELESS, H2BC4, H2AC14, BYSL, ZBTB35, H2BC9, CTNNBL1, BCAS2, VPS37A, HARS1, PES1, NAPG, EXOSC8, NOC2L,
LTO1, CDC6, THOC5, RPF2, HINFP, MED17, CHERP, TBCD, POLD2, POLE2, CRCP, NPLOC4, FBL, CDK9, MTREX, SLU7, BRIX1, BMS1, ATP6V1E1, NUS1, TOP1, PSMD2, SNRNP27, NOL8, WDR70,
TUBG1, TMED10, WDR3, HMGCR, BET1, PCBP1, UTP6, PCF11, SEM1, TIMM23, POLR3F, COPE, RPL12, GPS1, GUK1, SNRNP70, URB2, ATL2, DCTN2, DIMT1, CACTIN, SMC2, CCT7, RAD51, PPP1R15B,
KRTAP5-10, GBF1, DDX54, RBM25, RFC2, POLR3E, THOC7, PFDN2, PMPCA, NSA2, SAE1, ATP5F1A, POTEG, FBXO5, U2SURP, COPS4, CENPA, GTF2F2, ADAR, RAE1, RPP38, TARS1, CDK7, ZNG1C, PSMD1,
ETF1, RNF20, RBBP4, MASTL, MCM4, MAX, SPCS2, EXTL3, TIMM17A, RPS2, NOPCHAP1, POLD3, MRPS21, MED27, USP10, RBBP5, SMG1, KAT8, BCLAF1, EIF2S1, BRF1, SRP72, GRPEL1, POP4, NIP7,
SNRNP35, ANAPC5, ATP6V1D, PSMD13, BUB3, DDX18, DCTN5, TAF6, RAD21, TPT1, FIP1L1, ELOC, SEC61G, INTS6, INTS8, RPS13, PRPF40A, TRAPPC2, HYPK, KNL1, POMP, YTHDC1, FCF1, CSTF2, DDX41,
ISY1, MZT1, CMPK1, WARS1, INTS7, DHFR2, RPS6, EXOSC7, RBM42, TONSL, RPL35, EIF4A1, SLC39A7, CPSF1, PPIAL4G, SRCAP, SCD, PPP1R12A, INTS4, FAM32A, WDR36, SNAPC4, RNPC3, RRP7A, SNAPC1,
RPL7L1, PSMD4, NUP62, UBA1, BOP1, SUPV3L1, TIPARP, KRTAP5-6, RPLP0, POP1, NOL6, TRRAP, NUP54, ABT1, DSN1, PRPF3, UBTF, ACTR2, RBM39, RTF1, GTF2H2C, ORC1, CUL3, RNGTT, ACTR1A,
VHL, UBE2M, INTS3, TIPIN, IMP4, ATP6V0B, PSMC2, NLE1, PPP2R2A, AATF, SRRT, TUBGCP3, RPS10, SKA3, ATP6V1G1, SPOUT1, CCT3, TRAPPC5, POLR2M, DDX5, NAA10, TBCA, PRPF6, RHOQ, VPS18,
TRAPPC11, CDC73, 729574, CCT5, ELP3, EBNA1BP2, SSRP1, RPP30, RRP1, CCNH, BCL2L1, ZNF830, KRTAP4-11, RPAP2, UBAP1, FAR2, MED12, CIAPIN1, BUD13, MED7, PREB, SLC7A6OS, LRRC37A3, DNTTIP2, TOP3A,
NCAPD2, RSAD1, DHX16, UTP25, ARF4, THAP5, LIN52, SEH1L, TTK, GTF3C1, SDAD1, NDUFB10, PSMA4, NOL10, UBE2D3, GPN3, NUP50, LCE2A, TAF10, PNPT1, MICOS10, CWC22, SRP68, RPAP3, ERBB2,
PPAN-P2RY11, H2AC19, TBCB, ATP6V1F, EXOSC5, ATP6V1C1, IPO11, CHAF1A, NEDD8, PPP1R10, ECT2, TAF12, ALG2, TMEM41B, FZR1, MRPS14, NOL7, DDX51, MRPL53, RBMX2, HNRNPC, SKA2, RRP12, UTP11, STX4,
KRTAP9-4, GINS3, RPP40, MCM3, ATXN10, MAPRE1, SNRPA, HNRNPU, TMEM258, UQCR10, RPP14, SAP18, ODF1, FCGR1BP, YY1, GOSR2, ATP5PO, BDP1, ATP1A1, RARS1, NUP98, HSPD1, PIK3CA, UQCRFS1, HSPA13,
MAEA, KANSL3, PRAMEF6, GNL2, SGO1, POLR1A, MED26, KANSL1, OIP5, H3C13, DNAJC17, WNK1, USP17L5, MCM6, TRIM49D1, DHX9, AP2S1, HGS, NDUFB3, MED10, RRP15, KIF18A, TUBGCP5, CFAP298, CCNYL1,
RIOK2, MED14, AHCTF1, CCNB1, MED9, LTV1, UBA2, RPL37, AURKA, NCAPD3, CHCHD4, PSMC1, EIF5, SMG7, IDH3A, UBB, ZNG1A, SRPRA, DKC1, RBMXL1, KPNB1, NUDT4, NXF2, EIF2S2, BUB1B,
MTPAP, UTP18, ATRIP, XPO1, ANLN, HSPA8, PGAM4, GRB2, YAE1, EXT1, RPL35A, RPL22, RNPS1, MIS18A, ATP5MG, RAD1, NXT1, AMY1B, CDCA8, LIN9, RCL1, CENPL, CCDC174, AP2M1, RBBP8,
BAK1, ZC3H13, PISD, ESS2, OTOP1, ACTB, ELP4, WAC, FKBP1A, RFC1, HUWE1, H2BC13, RPF1, KIF4A, PRPF39, MRPL34, LCE1A, H2BC11, CAB39, RPN2, UBE2N, IK, YKT6, DPH3, PMF1-BGLAP,
RAD9A, PRPF18, RABL2A, COX6B1, GOLGA6A, ASPM, HAUS8, ZNF492, MRTO4, LAS1L, ACTR6, RPTOR, MED21, ANAPC11, LCE1F, RNF11, NDC80, LCE2C, SPDYE1, UBE2H, PSMD8, NFYC, GGTLC1, NUP107, STXBP3,
ZBTB11, RABGGTB, SART1, ATP5F1D, SCFD1, MAP1LC3B, MVK, NRF1, HUS1, NOLC1, INTS1, NOP14, PNO1, SCYL1, YARS2, NHP2, MCTS1, ATP6AP1, NOSIP, COX19, SKIC8, LCE2D, PABPC1, POTEI, WTAP,
PPP1R7, MTFMT, PLRG1, BANP, RNF168, LSM6, NACA, MYBBP1A, USP8, SNAPIN, PPP1CB, CCT4, NFYB, HTATSF1, SFSWAP, FDX2, H2AC20, ACTL6A, CLASRP, PTP4A1, DDX24, ATP6V1H, PRP4K, RBM8A, ST3GAL1,
RPL7A, FBXW7, BACC1, PRMT5, SNF8, LAMTOR3, NUP58, EIF3C, NUP214, NUP153, ZC3H8, ARGLU1, RMI1, KHDRBS3, H2BC8, PNN, YBX1, RBM22, BUB1, NDOR1, HEXIM1, HCFC1, POLRMT, CRCT1, UQCRC2,
DNAJC8, NDUFB9, BTF3, ISG20L2, DDX46, KIF20A, MBTPS2, PRAMEF22, KRTAP5-1, METTL17, AASS, PPP6R3, PPIE, CSTF1, BORA, MRPS11, ZNF335, CAND1, FNBP4, USP36, EGR2, PPP1R2, PPIL4, SYVN1, TOMM40,
MT1B, GEN1, TBP, CIAO2B, SUDS3, NKAPD1, TRNAU1AP, NCAPH2, RFT1, COX17, CDC26, INTS12, MRPL17, UQCRQ, ATP5F1C, ATP6AP2, KRTAP4-8, NGDN, RRAGA, CCDC179, RMP24, AGAP6, TTI1, COPS3, CEBPZ,
STRAP, SNAPC3, LIMS3, WDR7, ADAM32, DRD5, DEFB114, GTF3C2, ZNHIT6, MRPL38, MBTPS1, POLR3C, TBCC, KRTAP4-2, VMP1, TSR2, EXOSC2, NXF1, ALG5, COMMD6, SUPT4H1, RPAIN, NOC4L, NOL9, FNTB,
PDSS1, UBE2NL, ACTG1, MLST8, AK6, HNRNPM, STYX, DMRTC1, KCNJ9, HSP90B1, TSC22D2, SPAG5, VCX2, DNAAF10, RPUSD4, KRAS, DGCR6, NAA20, MSH2, NCAPH, POT1, AFG3L2, EIF3H, CENPI, POP7,
RINT1, TRNT1, TUBB4B, GTF2H2, MCM10, POTEJ, DDX27, POLR1D, PPA1, MMGT1, H4C2, SAMM50, SLC39A10, CTAGE9, TELO2, UTP4, TMEM183A, CMC1, CCAR1, ZNF207, CAPRIN1, TTI2, AP1G1, PPP1R11, ING3,
NEK2, RAP1B, PPP1CA, LRPPRC, H2AC6, AKIRIN2, DAP3, COG3, SMC3, WWTR1, PYURF, VMA21, CCL7, LCE2B, KTI12, LDHA, ELP2, NBAS, CTCF, PABPN1, H2AC18, GTF2A1, ILF2, COX7B, IGLON5,
SLC25A3, TMEM126B, ACIN1, NT5DC1, PDCD5, NDUFAB1, RTRAF, VARS2, ZNF236, NFE2L3, NOL11, ARFGEF1, NUFIP1, KRTAP5-11, MYSM1, SSB, SUCLA2, MRPS34, DEXI, H2BC17, NOP53, NDUFB7, TVP23C-CDRT4, PARN, H3C1,
SSX4, DEFB129, CANT1, SRFBP1, ASCC3, DUXA, TRAPPC1, TAF1, BPTF, SLBP, NOTCH2NLA, ANAPC15, TRIM64B, SCARF1, AMBRA1, MMS22L, ELOF1, ELP1, PTPN23, CDCA5, BCCIP, GTF2F1, MRPL57, SRP14, HMGB3,
MCL1, ELAC2, MCF2L, DDX3X, NELFB, BRAT1, MFN2, FSAF1, PSMG1, PSMG3, TRIP13, MYRF, IL1R1, EIF3E, SMAD6, DDX23, ARID4B, UQCRC1, SNAP23, CLNS1A, MAGED4, LSM11, CNOT3, UQCR11, MOS,
MARS2, HMGCLL1, MRPL43, COX6A1, NUMA1, FBXW11, CEP55, METAP1, PRKRIP1, ADSS2, UQCRH, AKR1B15, HNRNPA2B1, ZNF92, CCDC121, VEZF1, GTF2H1, MED8, URM1, ADAM10, CLTC, H3C14, URB1, NMD3, SPRR1B,
NAA25, ATP5F1B, RTCB, SDHC, VEZT, UBE2L3, KDM2A, POLR1H, NFS1, LCN15, DIS3, MRPL44, ERCC6-PGBD3, MRPS25, NDUFA8, KATNB1, H2AC12, DEFB115, NAIP, CIAO1, CDC40, OTUB1, LIN54, ELP5, MPHOSPH8,
ARHGAP11A, CENPO, ADH5, SLC9B1, MCRS1, NDE1, TOE1, SLC35A1, NDUFC2, ZNF559, RMP64, NUDC, HMGA1, GYPE, NUCLEOLIN, RPS19BP1, ISCA1, LPCAT3, NFKBIA, SIGLEC11, EIF1AY, PCM1, SLC9A2, RANBP2, DDX11,
ANGPTL5, ZRSR2, RBBP7, SLC25A5, ODF2L, CELSR2, OCIAD1, ACO2, TLK2, PRDM10, TRIM48, ZBTB17, SENP6, PMF1, SKAP2, PRAMEF5, CCDC51, ABCF1, KDM8, PPP2R3B, HNRNPA1L2, STN1, MTRR, CHP1, MYL12A,
INTS5, TXN, DSCR4, RIOK1, MIX23, KPNA4, ARMC10, TEFM, RIMBP3B, GEMIN8, FBXO42, HAUS2, NAA16, EEF1G, ATP5PF, TFB2M, UTP14A, NCKAP5L, CDRT15, PPP2R3C, GMPS, RILP, H2AC16, LMLN, RPL36AL,
DHX38, FOXM1, WDR46, ENY2, MRPL4, NOP10, ZSCAN20, TCEAL3, GLE1, DPCD, C4orf51, OXA1L, ARPC4, NCF1, PIN4, NDUFS8, DPPA3, RBM18, SLX4, PCYOX1L, PSMD7, PLK2, SYS1, TBL1XR1, TAFAZZIN,
PAG1, MDK, ARF1, H2BC6, ERGIC2, ZNF705G, ARPC2, MRPS17, MRPL41, RAMAC, TADA2B, LRRC1, CTDNEP1, TAF7, APC, UBC, MRPL35, HPCAL1, B4GALT3, CXXC1, FAM91A1, YEATS4, C1orf122, NISCH, DHX33,
COMMD3, CNOT7, GABPA, TFAM, FNDC8, GTF2IRD2B, PLAGL2, MTIF2, TMEM184C, SLC19A2, CCDC107, SNAPC5, SRP9, NIBAN1, SUGT1, ZRANB2, KRTAP4-6, ZNF486, AFG2B, MKLN1, NDUFS2, RASA4, TRMT5, ZFP36L2, ID1,
C8orf88, B4GALT7, TBC1D10C, CSDE1, SPRR2G, GJB3, CENPT, PPAT, PCBP2, COQ4, NUBP2, ESPN, TEX46, IFITM3, GAR1, MEPE, EGFR, TUBG2, CEP57, NECTIN4, TCEAL7, IFTAP, NEK5, ALDH9A1, EIF4E2,
H2AC25, TPI1, H3-3B, PABIR1, SSX5, EHMT2, IQCJ-SCHIP1, RPE, CTAG1B, WBP1, FAM168A, WDHD1, TIMCC, EIF5A, RUMY4, CENPH, RSPH9, NARS2, PTMA, SLC25A41, IL18RAP, SNX6, HSPA5, MRPL39, YIPF5,
EIF3M, BRI3, C12orf75, HLA-DRB1, OSBPL8, HLA-DQB2, YPEL5, SCGB1C1, NCAPG2, NDUFS1, EXT2, SNIP1, CRKL, CEP192, DMXL1, INS, WDR5, POU5F1, PNISR

Screen: Cell-essential genes in EC-GI-10
Genes with a Scaled Bayesian Factor (BF) greater than 0 were identified as fitness genes (hits) for this cell line in this CRISPR screen. The modified BAGEL analysis computed gene-level BFs by the sgRNAs by averaging them instead of summing them. A 5% FDR threshold was used.
Cells: EC-GI-10 (Esophageal Squamous Cell Carcinoma Cell Line)
Setup: Timecourse, 14 Days
Phenotype: cell proliferation
